# UGCG

Organism: Homo sapiens
Source: Harmonizome dataset LINCS L1000 CMAP CRISPR Knockout Consensus Signatures
Set type: gene perturbation
Association: gene-gene associations by differential expression of gene A following perturbation of gene B
Measurement: gene expression by L1000 assay

UDP-glucose ceramide glucosyltransferase. This gene encodes an enzyme that catalyzes the first glycosylation step in the biosynthesis of glycosphingolipids, which are membrane components containing lipid and sugar moieties. The product of this reaction is glucosylceramide, which is the core structure of many glycosphingolipids. [provided by RefSeq, Dec 2014] (NCBI Entrez Gene Database, 7357)

Increased expression (249):
SPRED2, IGFBP5, NBPF10, TMT1A, ADAM9, TYMS, ENC1, DIPK1A, DNMT1, PTK2B, CYTH1, DLG1, IPO13, DNAJA3, SLC3A1, CDC20, PNN, ZSCAN18, CCL19, C7, HOXC10, EMP3, EIF4G1, MFHAS1, TSPAN7,
UAP1, FBN2, KANK2, CCND2, CD320, AUTS2, SMURF2, ARHGAP29, RRAGA, TEX30, VCAM1, TXLNA, DGKD, NSUN5P1, CDC7, ADARB1, NOTCH2NLA, ALDH8A1, NISCH, GET1, KCTD9, PITX3, MMP9, ARID1A, PGGHG,
ZNF512B, ZNF217, CHST2, ELP1, ALDH2, ADCY9, KIF14, WASF1, CNOT7, FBXO11, COL4A3, LMNB1, VAMP1, PILRB, FAM3C, HMGB1, MYBL1, PDGFC, ZNF281, TIMM17B, GATAD2A, C1QB, POMZP3, SOCS1, CA12,
GRAMD4, TPSAB1, APMAP, RAF1, PPM1A, TSEN2, MOK, HNRNPA1, WT1, NAA15, CLEC11A, CXCL9, IMPA2, MAP2K1, GLDC, BICD2, PLAAT4, RHOB, SAFB2, S100A8, ZBTB18, NR5A1, RNF115, RNASE2, TARDBP,
CLIP3, CHI3L1, PLIN2, TRIP6, CCND1, NUCKS1, TEX2, SLCO2B1, USP48, GNAQ, ARHGEF10, SPG7, MDC1, USP4, IGFBP2, IPO9, NCF1C, BCHE, LRP8, UPF3A, SCPEP1, LPAR2, MSL2, ENPEP, PHF8,
DBF4, GLUL, RAD23B, DHFR, PCLAF, UGCG, CBX5, KCNJ16, SMARCA4, BLNK, NEAT1, CPSF1, ABCB6, ZWINT, NEMP1, SKP2, NOTCH2, MZB1, PRRC2A, TBC1D9B, BHMT2, SRSF10, ZBTB16, HNRNPA0, SLIT2,
NUDT11, HOPX, H2BC5, GNAO1, POLR2L, SAP30, DYNLL1, ACIN1, CEBPA, NKTR, IPO5, BBS1, LMO3, SCAF4, CCDC47, ELANE, CPSF4, TNK2, SLC39A14, GPX3, THY1, UBE3C, CR2, DDAH1, ELAC2,
ZBTB38, RAB40B, NEO1, RSAD1, TNS1, OGT, TYK2, STK26, ARHGEF18, GEMIN4, RFC4, CREB1, LUC7L3, MPRIP, NOTCH1, ATXN7, BRD2, MS4A6A, SRRM1, AZU1, ANKRD11, HSPA4L, POU2AF1, TLK2, GINS1,
SMG7, ABCF3, DAZAP1, HELLS, SRRM2, CCL20, AHDC1, TIMELESS, NDUFV1, FIS1, HMG20B, SEC14L1, ABCC3, MYL1, PMS2P5, S100A4, HSPB1, SHMT1, MUC1, RFC5, PAXIP1, CIT, KCTD12, CSRP3, FXYD2,
ALAS1, ENTPD4, DKFZP586I1420, SLC7A8, CA9, PIK3R1, CEP55, GNA11, MTA1, SLC35D1, UBA1, ECHDC2, PMS2P3, GAS6, ATF1, IL11RA, BEX1, CDC42EP3, TNFRSF25, ITGB2, NME3, ING3, AMOTL2, FBXL5

Decreased expression (250):
IFI27, TM4SF1, COG7, CD59, ISG15, FABP5, SRC, LUM, TNFSF10, FABP4, ADO, NEBL, TSPAN8, MAP2K6, CHAC1, TCIM, MLPH, GPC3, DNAJC12, EGR2, AKR1C2, F3, IFIT3, CD36, RELN,
S100A10, FXYD3, ATF3, CLTB, CAMK2N1, STEAP1, IFIT1, KRT23, LMCD1, SLC7A11, CHMP1B, FOXC1, MB, SERPINB9, BMP4, CXADR, THBS1, NR4A2, IFI6, MVP, VAMP8, DSP, IFITM1, COL5A2, PODXL,
AHNAK2, MCTP1, S100A7, MMP12, MFAP2, STXBP2, GPX2, SNX7, PALMD, ROBO1, HSPA1A, PDLIM1, GABRP, TFF1, FAIM, CST1, ELF5, SLC22A4, TOX3, ISG20, OAS1, MX1, BHLHE41, PLP1, ATF4,
ANG, SERPINB1, HERC6, EPB41L3, NUDT4, FZD10, IFI44L, INHBA, GSN, ABCG2, APOBEC3B, ACTA2, MAFF, SERPINA3, TYRP1, AKAP12, MYO1C, DLK1, HERC5, PPP1R15A, EEF1A2, SERPINB6, FOSB, DUSP11, SEZ6L2,
CLCA4, SPINT1, SPON1, THBD, CLDN8, HEY1, TPPP3, COL15A1, ATP1B3, CCDC170, ANXA2P2, LGR5, IL20RA, IL1R1, GRB7, SPATS2L, POSTN, ANXA11, PTGES, SPOCK1, LY6D, IL1RN, ANKRD28, HPGD, ATP9A,
SERINC3, ALDH1A1, POLR2D, RABAC1, PLCB1, PDHX, TNNC1, ERAP2, PLIN3, TBX3, SOWAHC, SOSTDC1, ITGA6, IFITM3, MICAL2, PDZRN3, KYNU, EMP2, GPM6B, WNT5A, CLEC2B, SAMD9, ACTG2, WLS, ODAM,
KARS1, MDK, TP53I3, SORBS1, DKK4, S100P, TACSTD2, UBE2E3, CREB3L1, DCN, SPINK1, POLDIP2, PSMD10, MED6, CAVIN3, KCNJ2, ATP6AP1, FST, TGM2, CHGB, IRF6, NR4A3, GAD1, LCN2, SEMA3B,
MRPS16, GZMB, SCNN1B, MME, CFH, MOCOS, MX2, PLPP2, SRPX2, VLDLR, AMH, USP18, EHF, CREM, STIMATE, STK10, IL1R2, NPAS2, ANOS1, IFI35, IFI44, WARS1, CDH1, LRRN3, DHRS9,
MBOAT7, NAGK, AKR1C1, SCGB1D2, RSAD2, STMN2, CEMIP, SLC44A4, MGST2, LXN, MCUR1, WSB2, MYCL, NELL2, BABAM2, TGFBI, LASP1, TENT5A, CHN1, GMDS, FOSL2, LCMT1, TSPAN31, KRT13, SOX10,
C1QTNF3, CEACAM1, SAMM50, ABLIM1, INSM1, PYCARD, SIK1, NEDD9, STK38L, MMP10, IFIH1, CST4, IGF2BP3, TRMT2B, OASL, HTATIP2, CH25H, MMP11, ATP5F1C, CLDN7, MYBPC1, NDUFAB1, SERPINA5, ETFB, DDX11

Link: https://ncbi.nlm.nih.gov/gene/7357
